BRD-A40639672_-666_MCF7_6.0_h_10.0_um
Homo sapiens, Harmonizome dataset LINCS L1000 CMAP Signatures of Differentially Expressed Genes for Small Molecules

Set type: small molecule perturbation
Association: gene-small molecule associations by differential expression of gene following small molecule perturbation
Measurement: gene expression by L1000 assay

Increased expression (13):
DIPK1A, EXT1, ST6GALNAC5, GUCY1A1, MAN1A1, ARMCX1, GJA1, PEG10, CKAP4, SPINK1, MMP3, GPM6B, SST

Decreased expression (5):
- FUCA1 (alpha-L-fucosidase 1)
- KANK1 (KN motif and ankyrin repeat domains 1)
- EMP1 (epithelial membrane protein 1)
- MARCKSL1 (MARCKS like 1)
- CD44 (CD44 molecule (IN blood group))
